Organism: Homo sapiens
Source: Harmonizome dataset CMAP Signatures of Differentially Expressed Genes for Small Molecules
Set type: small molecule perturbation
Association: gene-small molecule associations by differential expression of gene following small molecule perturbation
Measurement: gene expression by microarray

Increased expression (98):
LMOD1, CWH43, ZFPL1, HNF1B, FLT1, FZD10, TNFSF18, HOXD11, SRGAP3, SFI1, VGLL3, FSHB, RAB3GAP2, SENP5, GRM1, ATP10B, AFF2, KIR2DL5A, TNFRSF25, ANGPT4, PATZ1, ADRA1A, ANGPTL4, INTS1, TTLL4,
PTPRB, PDZK1IP1, CEACAM1, ALDH3B2, MMP24, EBI3, PTGER3, APOE, KCNJ5, RNF125, KLF1, MLLT10, CALCR, PDE8B, SLC66A1, KCND3, ARVCF, DSCAM, PEX5L, SLC34A2, LMNA, FLRT2, ETV1, HLA-DPA1, LLGL1,
DEPP1, KIF1C, TMEM63A, OSBPL7, DCN, SLC1A7, TTC12, PDCD6, CLEC4A, CYP24A1, LAMA2, CHD5, ZNF536, TRIM10, ARHGAP35, SAGE1, CHD9, PDE5A, SLA, RAPGEFL1, KMT2A, IFNA17, NTRK2, PLCH2, BAGE,
DST, PRDM2, LRP4, CFLAR, FGF18, PCDHGB6, HNF4A, KLRF1, STRA6, GOLGA8A, FLOT1, IL1RN, TNFSF15, PAX2, TSPAN32, ABCG4, PIGQ, CDKN1C, MIP, NCLN, KCNAB1, FAM110D, PTPRR

Decreased expression (100):
- ADGRG2 (adhesion G protein-coupled receptor G2)
- AFF4 (ALF transcription elongation factor 4)
- ALDH3A1 (aldehyde dehydrogenase 3 family member A1)
- ARHGAP10 (Rho GTPase activating protein 10)
- ARMCX4 (armadillo repeat containing X-linked 4)
- BATF3 (basic leucine zipper ATF-like transcription factor 3)
- BBS7 (Bardet-Biedl syndrome 7)
- BICRA (BRD4 interacting chromatin remodeling complex associated protein)
- C10orf88 (chromosome 10 open reading frame 88)
- C14orf93 (chromosome 14 open reading frame 93)
- C1orf21 (chromosome 1 open reading frame 21)
- CBX8 (chromobox 8)
- CCNJL (cyclin J like)
- CENPO (centromere protein O)
- CENPT (centromere protein T)
- CHMP1A (charged multivesicular body protein 1A)
- CNGB3 (cyclic nucleotide gated channel subunit beta 3)
- CORT (cortistatin)
- CWF19L1 (CWF19 like cell cycle control factor 1)
- DNAL4 (dynein axonemal light chain 4)
- DNM3 (dynamin 3)
- DTX2 (deltex E3 ubiquitin ligase 2)
- EFNA3 (ephrin A3)
- EHD3 (EH domain containing 3)
- ERMAP (erythroblast membrane associated protein (Scianna blood group))
- FGGY (FGGY carbohydrate kinase domain containing)
- GALNT14 (polypeptide N-acetylgalactosaminyltransferase 14)
- GID4 (GID complex subunit 4 homolog)
- GLS2 (glutaminase 2)
- GMPR (guanosine monophosphate reductase)
- GTPBP2 (GTP binding protein 2)
- H2AC14 (H2A clustered histone 14)
- H2AJ (H2A.J histone)
- HAMP (hepcidin antimicrobial peptide)
- HDAC11 (histone deacetylase 11)
- HDAC4 (histone deacetylase 4)
- HDAC7 (histone deacetylase 7)
- HERC3 (HECT and RLD domain containing E3 ubiquitin protein ligase 3)
- HLA-DMB (major histocompatibility complex, class II, DM beta)
- HLCS (holocarboxylase synthetase)
- HSF2BP (heat shock transcription factor 2 binding protein)
- IL15RA (interleukin 15 receptor subunit alpha)
- KBTBD11 (kelch repeat and BTB domain containing 11)
- KLF3 (KLF transcription factor 3)
- KRT37 (keratin 37)
- LAX1 (lymphocyte transmembrane adaptor 1)
- LOC257152
- LPAR4 (lysophosphatidic acid receptor 4)
- ME3 (malic enzyme 3)
- MED15 (mediator complex subunit 15)
- MPI (mannose phosphate isomerase)
- MYL9 (myosin light chain 9)
- NOL12 (nucleolar protein 12)
- NSUN6 (NOP2/Sun RNA methyltransferase 6)
- NT5M (5',3'-nucleotidase, mitochondrial)
- OLFML3 (olfactomedin like 3)
- PAK6 (p21 (RAC1) activated kinase 6)
- PAX9 (paired box 9)
- PDE6B (phosphodiesterase 6B)
- PER3 (period circadian regulator 3)
- PLD3 (phospholipase D family member 3)
- PPP1R2C (PPP1R2 family member C)
- PRSS53 (serine protease 53)
- PTK6 (protein tyrosine kinase 6)
- PTPRH (protein tyrosine phosphatase receptor type H)
- QTRT1 (queuine tRNA-ribosyltransferase catalytic subunit 1)
- R3HCC1L (R3H domain and coiled-coil containing 1 like)
- RAB3IL1 (RAB3A interacting protein like 1)
- RIBC2 (RIB43A domain with coiled-coils 2)
- RPH3A (rabphilin 3A)
- RUSC2 (RUN and SH3 domain containing 2)
- SEC14L2 (SEC14 like lipid binding 2)
- SEC61A2 (SEC61 translocon subunit alpha 2)
- SELENOP (selenoprotein P)
- SETBP1 (SET binding protein 1)
- SH3TC2 (SH3 domain and tetratricopeptide repeats 2)
- SIX3 (SIX homeobox 3)
- SLC4A3 (solute carrier family 4 member 3)
- SNAPC2 (small nuclear RNA activating complex polypeptide 2)
- SOX12 (SRY-box transcription factor 12)
- STARD5 (StAR related lipid transfer domain containing 5)
- STRN (striatin)
- TLR2 (toll like receptor 2)
- TMEM121 (transmembrane protein 121)
- TNFRSF13B (TNF receptor superfamily member 13B)
- TUBA4B (tubulin alpha 4b)
- UNKL (unk like zinc finger)
- USP5 (ubiquitin specific peptidase 5)
- VPS50 (VPS50 subunit of EARP/GARPII complex)
- WARS2 (tryptophanyl tRNA synthetase 2, mitochondrial)
- WDR37 (WD repeat domain 37)
- WDR46 (WD repeat domain 46)
- YY2 (YY2 transcription factor)
- ZMAT5 (zinc finger matrin-type 5)
- ZNF254 (zinc finger protein 254)
- ZNF385D (zinc finger protein 385D)
- ZNF675 (zinc finger protein 675)
- ZNF76 (zinc finger protein 76)
- ZNF767P (zinc finger family member 767, pseudogene)
- ZNHIT2 (zinc finger HIT-type containing 2)

Set: progesterone-6646
